Organism: Homo sapiens
Source: Enrichr library LINCS L1000 Chem Pert
Set type: genes differentially expressed after treatment with a drug or compound
Resource: https://clue.io/

Up-regulated or higher (49):
- ALDH7A1 (aldehyde dehydrogenase 7 family member A1)
- ALG12 (ALG12 alpha-1,6-mannosyltransferase)
- ANGPT2 (angiopoietin 2)
- ARIH1 (ariadne RBR E3 ubiquitin protein ligase 1)
- ARL6IP4 (ARF like GTPase 6 interacting protein 4)
- ATP2A3 (ATPase sarcoplasmic/endoplasmic reticulum Ca2+ transporting 3)
- C2orf68 (chromosome 2 open reading frame 68)
- CADM4 (cell adhesion molecule 4)
- CASKIN2 (CASK interacting protein 2)
- CCNC (cyclin C)
- CDC45 (cell division cycle 45)
- COMMD8 (COMM domain containing 8)
- CTSL (cathepsin L)
- CXCR4 (C-X-C motif chemokine receptor 4)
- FGA (fibrinogen alpha chain)
- GATA3 (GATA binding protein 3)
- GYG2 (glycogenin 2)
- HHLA1 (HHLA1 neighbor of OC90)
- HNRNPA3 (heterogeneous nuclear ribonucleoprotein A3)
- IER3 (immediate early response 3)
- IER3IP1 (immediate early response 3 interacting protein 1)
- IL6ST (interleukin 6 cytokine family signal transducer)
- ITGB1BP1 (integrin subunit beta 1 binding protein 1)
- KANSL1L (KAT8 regulatory NSL complex subunit 1 like)
- KCND3 (potassium voltage-gated channel subfamily D member 3)
- LST1 (leukocyte specific transcript 1)
- MAP2K2 (mitogen-activated protein kinase kinase 2)
- MAP2K3 (mitogen-activated protein kinase kinase 3)
- MEIS3P1 (Meis homeobox 3 pseudogene 1)
- MLEC (malectin)
- MT1G (metallothionein 1G)
- MTMR7 (myotubularin related protein 7)
- NBR1 (NBR1 autophagy cargo receptor)
- NCR3 (natural cytotoxicity triggering receptor 3)
- NEU2 (neuraminidase 2)
- NFKBIB (NFKB inhibitor beta)
- NPHP4 (nephrocystin 4)
- NQO2 (N-ribosyldihydronicotinamide:quinone dehydrogenase 2)
- OTOF (otoferlin)
- PPFIBP2 (PPFIB scaffold protein 2)
- PPIA (peptidylprolyl isomerase A)
- PPP1R14B (protein phosphatase 1 regulatory inhibitor subunit 14B)
- TM4SF1 (transmembrane 4 L six family member 1)
- UCP3 (uncoupling protein 3)
- VCAM1 (vascular cell adhesion molecule 1)
- WASHC3 (WASH complex subunit 3)
- ZNF10 (zinc finger protein 10)
- ZNF821 (zinc finger protein 821)
- ZWINT (ZW10 interacting kinetochore protein)

Down-regulated or lower (46):
CASP1, GAS2, AP1M2, CDC14B, CBLB, ERG, FKBP1A, SEC61A2, DCAF6, IKBKB, EML3, UBE2J1, BBIP1, PPP2R5A, AKR1C1, SNTB2, HFE, PGRMC1, AAGAB, GRN, FMO2, ITFG1, BTD, CNGB1, CD164,
BBS4, KPLCE, CDK16, ATG9A, GPRASP3, CENPC, DDX27, ARHGAP25, APEH, HADHA, CDC42, DR1, ARID1A, CREB3L1, AGL, ADRB3, CACNA1I, NPFFR1, AFF1, ABHD2, DYNC2LI1

Gene set: CPC004 MCF7 6H-gw 1929-10.0
